Organism: Homo sapiens
Source: Enrichr library HDSigDB Human 2021
Set type: gene signatures collected for Huntington's disease research
Resource: https://www.hdinhd.org/

Genes (328):
PRDX4, TCHP, RTN4, RBBP9, NDUFB8, VPS26A, WWP1, FAM162A, DCTN4, RAC2, HACE1, SUB1, APLP1, CYRIA, EXOG, ARF5, L1CAM, MYADM, ZMIZ2, ZDHHC5, HNRNPA1L2, CERK, FARP2, EXOC1, KCTD9,
ATAT1, UBE2G2, DNM1L, ARRB1, ABHD17B, GSTM2, CDH13, BRINP2, CCDC47, ATF2, POT1, CDH8, GABRB3, ZFYVE27, HPCAL4, TMED7, FAM169A, H2AX, PSTPIP1, NCAN, UBQLN2, PFAS, CPT1C, PCYT2, PSMB1,
CIZ1, PPP6R2, ADCK1, ALYREF, GDAP1L1, CSNK2A3, MDM4, NDUFA9, FIBCD1, GABARAPL3, SNRNP200, GSK3B, SLC4A10, CADM2, MRPL10, HIP1R, GPR162, EIF4H, TATDN3, CSNK2A1, RBM3, PFKP, TIGAR, PTPRN, YWHAG,
PSPH, ABCB1, ATP6V0C, HBP1, DPP4, IGFBP2, PHF3, GNB2, M6PR, RBM14, WWC1, MSMO1, RPS5, LMF2, CBLN4, TXNRD2, H2AC20, ADAP1, DENND1A, SHROOM3, PNP, ARFGAP2, RGL2, MVB12B, ELF3,
NME3, SPEN, DNAJA1, MSI1, NUP62, SERPINA3, PIP5K1C, LSP1, CTSV, CHST12, SLC25A51, SLC25A23, ZNF326, UBE2L3, SLC8A2, AGFG1, H2AC18, MFF, DBI, RPL3, ADK, PKIA, SCUBE1, FTL, HNRNPA1L3,
ATP6V1B2, PPP1R17, ISY1, WWTR1, TRAP1, H2AZ1, EPHB2, GABARAPL1, ATP6V1B1, NOS1, HSBP1, PRKY, CHCHD4, CDC42, CAMK2N1, CELSR2, LOXL2, H2AZ2, PDXK, PDXP, MGLL, RHOJ, TRA2A, UQCRH, CD81,
TBC1D16, NMT1, PTPRN2, ATP1B2, HNRNPA1, CACNB1, UROS, SLC17A8, MTCL1, SH3PXD2A, PRKX, SCAMP3, TM9SF2, PEA15, PPP1R2, SEL1L, STX1A, SOWAHA, ABI2, CRYL1, PPP1CA, U2AF2, PCSK1, PMCHL2, DPYSL4,
SEH1L, ATP6V1A, SCO2, COMMD1, FSD1, KGD4, LRFN5, PENK, PHYHIP, TRMT61A, ATP5PD, CLCN4, ARHGEF2, NFIX, TRAF6, SNRNP40, TUBB4A, UBE2L5, HINT2, TIMM10B, SRSF3, EEF2, ISCA1, CBFB, HNRNPH2,
TRUB2, KIAA1217, ERLEC1, APP, C2CD2L, NDUFV2, SLFN5, S100A10, TSPYL4, TRAF3, OSGEP, ITSN1, PDCD10, RAB3IL1, TOM1L2, RPL8, EHD3, ACTA2, MSR1, ANP32A, DNAJA3, UNC5C, WDR13, ACTG2, MPP2,
OSBP, RBM4, EWSR1, LXN, TMCO1, GNAL, SERPINC1, DGKB, GNAI3, PPP6C, UQCRHL, CIAPIN1, AHSG, RBM14-RBM4, PISD, SYNGAP1, CACNG8, HTRA2, DNM1, NUMB, TMED7-TICAM2, RCAN1, GPRC5B, ACTN4, LGALS3,
HDDC2, BPGM, RBM4B, GAD2, ARHGAP32, TPM1, TAP2, WASF1, ACTC1, RABIF, PDE1B, STAT5B, APPL1, ADD2, HNRNPA2B1, ANP32D, AKAP13, ITIH3, TIPRL, PRRT2, UNK, ATG16L2, RNF214, KCNA6, CDK14,
TMEM256, BUD13, EIF6, CADM1, GSPT1, GNAT2, CPLX1, PPP1R2P1, ESD, ZFTA, ISY1-RAB43, MEF2A, NDUFB4, PPP1R2B, ELMOD1, CX3CL1, ADD1, SLC25A52, PPP2R2A, PMCH, FGR, MTMR1, FHL2, ANP32CP, CABIN1,
ACTN1, VAPA, PMCHL1, SHISA6, G3BP2, HUWE1, PPTC7, CTSL, GNB4, DPYSL5, HNRNPA3, RPL13, WASF3, TXN2, PPP1R37, HCK, H2AC19, ARFIP2, TMEM177, NT5C, IRAG2, TNC, COPS8, EBP, FITM2,
DPYSL3, OGFRL1, RRAGD

Gene list: Down-regulated Soluble Proteins In Hippocampus Of 8 Wk R6/2 Mice PXD004973
